Gene set: CPC006 AGS 6H-prostaglandin a1-1.0
Species: Homo sapiens
Database: Enrichr library LINCS L1000 Chem Pert
Set type: genes differentially expressed after treatment with a drug or compound
Resource: https://clue.io/

Up-regulated or higher (174):
FBXO9, NPHP4, FAM193B, IER3IP1, SRCAP, HAVCR1, RBCK1, PCNA, KATNA1, PPP1CA, KIAA0894, AOX1, PDLIM4, TJAP1, ATP2A3, POLR2I, PGM5, TBX10, CFAP68, APBA1, KCNN4, KDELR2, ULK2, KLHDC8A, DTNA,
TBC1D1, KDM4A, INF2, KCNK5, CDC20, ITGB1BP1, JMJD7, PDE6G, NPAS2, TAF6, ALPK1, NCR1, CPOX, CUL4B, PSMD10, MPP3, PRKCI, CALM1, PTPN13, MTMR7, COX7A2L, IL16, AASS, MSX1, P2RY2,
TGM2, RPS6KB1, CDH3, ADRA1A, MEIS3P1, OAT, ITGB3, PPIC, NOX1, ZNF10, CLIP1, NSDHL, ABI2, MT1G, GCLC, XBP1, FBXO21, CPD, TICAM1, TNFAIP8, TGOLN2, TRAPPC6A, IPO9, ERG28, PRPF4,
ZFAND5, MAP2K2, CEP76, IGKC, NPBWR2, PATJ, TAPBPL, HIP1R, ST3GAL6, PTPN21, NPTN, HUNK, DTX2, NBR1, TCF21, NR3C1, IGLL1, TAF4, BRD3OS, DUSP6, NR0B2, NCR3, PPIA, KCNA3, OLFML2B,
EDEM1, SYNRG, ASPN, DNMT3A, YME1L1, BTF3P11, JUN, TCF3, NRXN2, H2BC8, CPSF4, CTSE, HTR5A, ETF1, IGF1R, PPFIBP2, POU4F2, TANC2, ZNF83, HNRNPA3, KRT6A, MELK, KDM5B, NPHP1, ASB4,
UBR7, ZNF768, ALG12, COPS7B, GABPB1, CTSL, PRPF18, CTTN, XK, EAPP, IGHMBP2, PRPF40A, BICD2, KNG1, NPDC1, TM4SF1, ETS1, HUS1, COPS8, ABHD6, INTS9, IGHM, IL13RA1, MARS1, NR2F6,
OR10J1, GFUS, ARID4B, PSG3, ADSL, AGER, LSM14A, HSPA1L, PWP1, TAOK2, ITGA2B, CALCRL, GUF1, IQCH, IDH3A, PGAM1, HSPG2, CNPY3, CCDC86, IL17RC, EXT1, PLPP3, ZNF821, KCNMA1

Down-regulated or lower (90):
- ABCC3 (ATP binding cassette subfamily C member 3)
- ABCD1 (ATP binding cassette subfamily D member 1)
- ABCD3 (ATP binding cassette subfamily D member 3)
- ADAM20 (ADAM metallopeptidase domain 20)
- ADGRB3 (adhesion G protein-coupled receptor B3)
- AGBL2 (AGBL carboxypeptidase 2)
- AGL (amylo-alpha-1,6-glucosidase and 4-alpha-glucanotransferase)
- AMPD1 (adenosine monophosphate deaminase 1)
- AMPD2 (adenosine monophosphate deaminase 2)
- AMZ2 (archaelysin family metallopeptidase 2)
- ARG2 (arginase 2)
- ARHGAP15 (Rho GTPase activating protein 15)
- ARHGAP25 (Rho GTPase activating protein 25)
- ARRB2 (arrestin beta 2)
- ASAP3 (ArfGAP with SH3 domain, ankyrin repeat and PH domain 3)
- ASF1B (anti-silencing function 1B histone chaperone)
- ASMT (acetylserotonin O-methyltransferase)
- ATF7IP (activating transcription factor 7 interacting protein)
- ATP2B2 (ATPase plasma membrane Ca2+ transporting 2)
- ATP2C2 (ATPase secretory pathway Ca2+ transporting 2)
- ATXN7L1 (ataxin 7 like 1)
- BCAT1 (branched chain amino acid transaminase 1)
- BMP2K (BMP2 inducible kinase)
- BTC (betacellulin)
- BUB1 (BUB1 mitotic checkpoint serine/threonine kinase)
- CACNA1I (calcium voltage-gated channel subunit alpha1 I)
- CALM1 (calmodulin 1)
- CASP10 (caspase 10)
- CCHCR1 (coiled-coil alpha-helical rod protein 1)
- CCT8L2 (chaperonin containing TCP1 subunit 8 like 2)
- CCZ1 (CCZ1 vacuolar protein trafficking and biogenesis associated)
- CDC27 (cell division cycle 27)
- CDK6 (cyclin dependent kinase 6)
- CENPM (centromere protein M)
- CEP83 (centrosomal protein 83)
- CHI3L1 (chitinase 3 like 1)
- CIB2 (calcium and integrin binding family member 2)
- DAG1 (dystroglycan 1)
- DHRS12 (dehydrogenase/reductase 12)
- DIAPH1 (diaphanous related formin 1)
- DKC1 (dyskerin pseudouridine synthase 1)
- DKFZP547G183
- DNPH1 (2'-deoxynucleoside 5'-phosphate N-hydrolase 1)
- DOK4 (docking protein 4)
- DPY19L2P2 (DPY19L2 pseudogene 2)
- EGR4 (early growth response 4)
- EPHA3 (EPH receptor A3)
- ESRRA (estrogen related receptor alpha)
- ESS2 (ess-2 spliceosome associated protein)
- ETV6 (ETS variant transcription factor 6)
- FAM120A (family with sequence similarity 120 member A)
- FDFT1 (farnesyl-diphosphate farnesyltransferase 1)
- FGA (fibrinogen alpha chain)
- FXYD5 (FXYD domain containing ion transport regulator 5)
- G3BP1 (G3BP stress granule assembly factor 1)
- GABRA4 (gamma-aminobutyric acid type A receptor subunit alpha4)
- GATA2 (GATA binding protein 2)
- GDI2 (GDP dissociation inhibitor 2)
- GGA1 (golgi associated, gamma adaptin ear containing, ARF binding protein 1)
- GHITM (growth hormone inducible transmembrane protein)
- GINS1 (GINS complex subunit 1)
- GPATCH8 (G-patch domain containing 8)
- GREM2 (gremlin 2, DAN family BMP antagonist)
- HADHA (hydroxyacyl-CoA dehydrogenase trifunctional multienzyme complex subunit alpha)
- HCG4 (HLA complex group 4)
- HEMK1 (HemK methyltransferase 1, mitochondrial release factors N(5)-glutamine)
- HLA-DPA1 (major histocompatibility complex, class II, DP alpha 1)
- HLF (HLF transcription factor, PAR bZIP family member)
- HLTF (helicase like transcription factor)
- HTRA1 (HtrA serine peptidase 1)
- IKBKE (inhibitor of nuclear factor kappa B kinase subunit epsilon)
- KDSR (3-ketodihydrosphingosine reductase)
- KNOP1 (lysine rich nucleolar protein 1)
- NOP14-AS1 (NOP14 antisense RNA 1)
- NPRL2 (NPR2 like, GATOR1 complex subunit)
- NR2C2 (nuclear receptor subfamily 2 group C member 2)
- NTRK2 (neurotrophic receptor tyrosine kinase 2)
- PLXNA1 (plexin A1)
- RPL31 (ribosomal protein L31)
- SIKE1 (suppressor of IKBKE 1)
- SLC22A1 (solute carrier family 22 member 1)
- SLC25A16 (solute carrier family 25 member 16)
- SQOR (sulfide quinone oxidoreductase)
- SRGN (serglycin)
- STAT5B (signal transducer and activator of transcription 5B)
- STK10 (serine/threonine kinase 10)
- TNFRSF4 (TNF receptor superfamily member 4)
- UBE3C (ubiquitin protein ligase E3C)
- UFM1 (ubiquitin fold modifier 1)
- VCAN (versican)
